Gene list: Sulfanilamide-636 mg/kg in Corn Oil-Rat-Kidney-1d
Species: Rattus norvegicus
Database: Enrichr library DrugMatrix
Set type: genes differentially expressed in rat or human cells and tissues after a compound
Resource: https://ntp.niehs.nih.gov/drugmatrix/

Up-regulated or higher (308):
Acaa2, Acads, Acat1, Acp2, Acss2, Acta2, Acy1, Acyp1, Add3, Akap17a, Akr7a3, Alkbh3, Anapc2, Ankrd13c, Ap2m1, Apoe, Apoo, Araf, Arl2bp, Arpin, As3mt, Atp1b1, Atp2b1, Atp5f1a, Atp5f1c,
Atp5f1d, Atp5mc1, Atp5mc3, Atp5mf, Babam2, Bag3, Bex3, Bola1, Btf3, Bud31, C1h11orf58, C7h8orf82, Calml4, Ccl6, Cd74, Cdc50a, Cdipt, Chchd3, Cic, Cisd3, Cltrn, Cmbl, Cmtr1, Cnn3, Col6a3,
Commd6, Commd8, Cope, Cops4, Cops6, Coq3, Cox7b, Crat, Cstb, Ctnnbl1, Cyp2e1, Dab2ip, Dalrd3, Dcn, Dcxr, Diaph1, Dnajc15, Dnpep, Dph3, Dus1l, Dyrk2, Echdc2, Eef1b2, Eef2, Eif2s2,
Eif3g, Eif4a1, Eif4e, Eif5, Eif5b-ps1, Emc10, Emc3, Ephx2, Eps8, Espn, Etfb, Ezr, Fahd2a, Fam120a, Fastkd2, Fbxw5, Fgf9, Fhl1, Fkbp5, Fth1, Fuom, Fxyd2, Gbe1, Gchfr, Gclm,
Gda, Ggh, Glrx3, Glul, Gnmt, Gpx3, Gramd1b, Grhpr, Grpel1, Gsta3, Gstp1, Haao, Hexa, Hmgn1, Hnrnpm, Hsd17b10, Hspa5, Hspa8, Ikzf5, Inmt, Ip6k1, Irak1, Itpa, Jtb, Khk,
Kmt2b, L3hypdh, L3mbtl2, Lage3, Laptm4b, Ldhal1, Ldhb, LOC100125365, Lsm5, Ltap1, Macrod1, Mcrip2, Med21, Mgat4b, Mgmt, Mgp, Mif, Mpnd, Mpp1, Mpst, Mrpl16, Mrpl28, Mrpl32, Mrpl43, Mrpl45,
Mrpl9, Mrps23, Mrps33, Mrps35, Mrps7, Msrb1, Mtarc2, Mterf4, Mxd4, Nat8f3, Ncbp1, Ncoa1, Ndufa3, Ndufa5, Ndufb7, Ndufb8, Ndufs6, Ndufv2, Nifk, Nme2, Nomo1, Nop53, Nr1h3, Ntmt1, Nubp1,
Os9, Osgin1, Pacc1, Pah, Palm2akap2, Park7, Parp16, Pbld1, Pck1, Pcolce, Pfdn5, Pgcka1, Pitpnb, Plau, Plcg1, Plpbp, Plpp2, Plpp3, Pmpca, Pop5, Ppcs, Ppfia4, Ppp1r1a, Prodh2, Psma4,
Psma5, Psma6, Psmb3, Psmb4, Psmb7, Psmc2, Psme4, Pth2r, PTHR1, Pts, Pxmp2, Pxmp4, Ran, Rarres2, Rbbp7, Rbis, Rbm8a, Rbp1, Ren, Rhcg, Rnaset2, Rpl12, Rpl21, Rpl23, Rpl32,
Rpl35a, Rpl39, Rpl6, Rpp14, Rps10, Rps11, Rps15, Rps17, Rps19, Rps20, Rps3a, Rps6, Rps8, Rsl1d1, Rtcb, S100a16, Samm50, Sar1b, Scnm1, Sdf4, Selenbp1, Selenof, Selenoh, Selenow, Sertad1,
Slc17a5, Slc22a1, Slc25a25, Sod1, Son, Sparc, Spop, Spp2, Sptlc1, St3gal6, Stard10, Stmn1, Stt3b, Sult1a1, Tagln2, Tbca, Tfam, Tff3, Tgoln2, Timm10, Timm13, Timm8a1, Tmed7, Tmed9, Tmem11,
Tmem14c, Tmem150a, Tmem252, Tns1, Trak1, Trappc6a, Tst, Ttc1, Tubb4b, Txn1, Tyrobp, Uba2, Ubl3, Ugp2, Umod, Upb1, Uqcc2, Uqcrh, Urod, Use1, Vegfa, Vim, Washc3, Wbp1l, Wdfy1,
Wdr1, Wdr12, Xpo7, Yipf1, Ythdf1, Zdhhc16, Zfand6, Zfp469

Down-regulated or lower (292):
Chst10, Cxxc5, Pnrc2, Phb2, Ccdc47, Nme1, Timm23, Cdc42, Golga7, Nipsnap1, Acsl4, Ypel3, Guk1, Pgrmc1, Bkgd, Pnp, Prkra, Scn4a, Faap24, Marchf6, Dusp2, Slc27a2, Kank1, Pgap6, Slc25a3,
Atp6v1c1, Dao, Arf4, Clcnka, Msmo1, Cltc, Fbp1, Mtx2, Col4a1, Emc2, Plekha1, Adora3, Uso1, Hao2, Col4a5, Bsg, Slc6a18, Sf3b2, Nptxr, Cpeb4, Cycs, Retsat, Acox1, Cisd1, Wls,
Hnrnpk, Hbs1l, Snw1, Bmal1, RGD1564906, Clp1, Picalm, Tpt1, Cryz, Slc25a45, Cyp51, Echs1, Luc7l2, Snx3, Inhbe, Cth, Pgam1, Dpp7, Banf1, Ctsc, Slpi, Gfm1, Slc22a2, Manba, Slco1a1,
Acadm, Ccng1, Tmed2, Calm3, Fbxw11, Id3, Defb1, Atad1, Sdhd, Atp5mc2, Ermp1, Mrps5, Maf, Aspa, Idh3g, Bzw1, Dstn, Wbp2, Ivns1abp, Auh, Plac8, Wdr83os, Etnk1, Neurl2, Tacr1,
Pdzk1ip1, Agpat1, Baat, Ctsh, Smim14, Crtap, LOC103690178, Rraga, Maf1, Pcmtd2, Cdh1, Slc7a9, Aadat, LOC100910973, Dram2, Cxcl16, Hadhb, Srsf5, Pnrc1, Cd63, Slc3a1, Gclc, Selenop, Tmem50a, Fahd1,
Vps29, Ppfibp1, Glmp, Fh, Ces1c, Lrp2, Septin4, Rab11b, Rpl29, Higd2a, Psmg1, Stx7, Arl1, Sephs2, Plekhb2, G0s2, Nit2, Esd, Lactb2, Cox5a, LOC120102456, Thada, Sephs1, Ndufb11, Pklr,
Sc5d, Tmed10, Stmp1, Lrpap1, Slc16a1, Lamp2, Ndrg1, Hmga2, Igsf11, Sumo3, Mag, Sft2d1, Rheb, Atp5po, Folr1, Bri3, Spp1, Cmpk1, Tardbp, Ppp1cb, Tmbim6, Ube2b, Aldh6a1, Mgat3, Anxa5,
Pabir1, P4hb, Serp1, Sostdc1, Sypl1, Clcn1, Gsta2, Psma1, Copa, Ctbp1, Trim28, Hadh, Pcbp1, Sec11a, Micos10, Ak3, Rmnd5a, Atp6ap2, LOC302085, Cfl1, Atp1b3, Sfr1, Idh3a, Canx, Nudt4,
Galnt11, Rnf5, Itm2c, Ppp2r1b, Ppp1cc, Ddx27, Mpc1, Slc38a2, Nnt, Igfbp5, Prss8, Fkbp1a, Spon1, Akt1, Hoga1, C1qbp, Ibsp, Atp5pb, Gdi2, Kdelr1, Dusp7, Psph, Slc6a8, Dpp4, Prdx1,
Gabarap, Nrep, Shmt2, Kansl2, Abhd14b, Kiaa1191, Ppp2ca, Dhtkd1, Mrpl15, Map2k1, Dennd5a, Epcam, Cyb5a, Rhoa, RT1-Da, Txnip, Pllp, Nid2, Tnfsf12, Dapk1, G6pc1, Tpm4, Nedd4, Hsbp1, Itgb1,
Rpsa, Cs, Sod2, Puf60, Slc37a4, Cpq, Lamtor1, Smpd1, Tpcn1, Pole4, Sdcbp, Tram1, Apcs, Tgm2, Agxt2, Pld2, Atp6v1a, LOC685548, Usp5, Pawr, Perp, Gatm, Hipk1, Fmo1, Dio1,
Ctdsp1, Snx2, Pyroxd2, Sert1, Dlat, Myh9, Setd3, Npm1, Tjp1, Akr1a1, Akr1b1, Vamp2, Hnmt, Hibadh, Mapk6, Pdcd7, Mal2
